Gene set: CRCGN008_HEPG2_24H:K19
Species: Homo sapiens
Database: Harmonizome dataset Carcinogenome Chemical Perturbation Carcinogenicity Signatures
Description: clofibrate 21.73 um perturbation at 24 h in HEPG2 (Carcinogenome)
Set type: small molecule perturbation
Association: gene-small molecule perturbation associations by differential expression of gene following small molecule perturbation
Measurement: gene expression by L1000 assay

Increased expression (42):
- ALDOC (aldolase, fructose-bisphosphate C)
- PPARG (peroxisome proliferator activated receptor gamma)
- C2CD2 (C2 calcium dependent domain containing 2)
- NMU (neuromedin U)
- DYNLT3 (dynein light chain Tctex-type 3)
- ANO1 (anoctamin 1)
- RPL39L (ribosomal protein L39 like)
- ADGRE5 (adhesion G protein-coupled receptor E5)
- MYLK (myosin light chain kinase)
- CBR3 (carbonyl reductase 3)
- NOL3 (nucleolar protein 3)
- MLLT11 (MLLT11 transcription factor 7 cofactor)
- INPP4B (inositol polyphosphate-4-phosphatase type II B)
- NUDT9 (nudix hydrolase 9)
- ANO10 (anoctamin 10)
- BZW2 (basic leucine zipper and W2 domains 2)
- MAPKAPK5 (MAPK activated protein kinase 5)
- SLC75A1 (solute carrier family 75 member 1)
- CHN1 (chimerin 1)
- TIAM1 (TIAM Rac1 associated GEF 1)
- BPHL (biphenyl hydrolase like)
- CCNF (cyclin F)
- NSDHL (NAD(P) dependent 3-beta-hydroxysteroid dehydrogenase NSDHL)
- GNA15 (G protein subunit alpha 15)
- RRAGA (Ras related GTP binding A)
- MAP7 (microtubule associated protein 7)
- FAIM (Fas apoptotic inhibitory molecule)
- KIF5C (kinesin family member 5C)
- RASL12 (RAS like family 12)
- EPHA3 (EPH receptor A3)
- IRS2 (insulin receptor substrate 2)
- RFNG (RFNG O-fucosylpeptide 3-beta-N-acetylglucosaminyltransferase)
- DCUN1D4 (defective in cullin neddylation 1 domain containing 4)
- MCAM (melanoma cell adhesion molecule)
- KHDRBS3 (KH RNA binding domain containing, signal transduction associated 3)
- CRK (CRK proto-oncogene, adaptor protein)
- MGST2 (microsomal glutathione S-transferase 2)
- ZNF589 (zinc finger protein 589)
- LPAR2 (lysophosphatidic acid receptor 2)
- FUT3 (fucosyltransferase 3 (Lewis blood group))
- PPA2 (inorganic pyrophosphatase 2)
- PPP1R8 (protein phosphatase 1 regulatory subunit 8)

Decreased expression (34):
ZNF586 UGDH CNDP2 HERPUD1 GOLT1B HLA-DMA SPAG4 CCNB2 PKIG TOR1A DDX3Y OXA1L ZNF134 SNX11 FOS DNAJB6 PECR NRIP1 SIL1 RBM34 FKBP11 ATP8B2 PDS5A ST6GALNAC2 ACTR8
ZNF671 KLRC1 SLC12A8 LAX1 TXNDC5 FBXL12 ZNF419 COL5A1 ZG16
